Set: GSE171837 0 V 1 BORTEZOMIB MOUSE
Species: Mus musculus
Database: Enrichr library RummaGEO DrugPerturbations 2025
Study: GSE171837
Set type: genes differentially expressed after treatment with a drug or compound
Resource: https://rummageo.com/

Up-regulated or higher (10):
Bub1, Rhobtb3, Abcb1b, Spag5, Aurkb, Ccdc178, Fanci, Sapcd2, Kif11, Hdac1

Down-regulated or lower (82):
Slc11a1, Sytl3, Sestd1, Rsad2, Gpr137b, Ccr7, Il2rb, Dclk1, Edn1, Ifih1, Errfi1, Grem2, Mocos, Ttll2, Fermt3, Fosl1, Tnc, Map1a, Ror2, Lcn2, Ankrd33b, Abhd4, Cdh15, Inha, Spsb1,
Fmnl2, Ace, Mmp19, Xaf1, Adamts15, Ric3, Tgfbr2, Prf1, Parp8, Tmem26, Mx1, Ampd3, Ctla4, Itpripl2, Bmp2, Ccn1, Adcy4, Herc3, Dsc2, Spp1, Aebp1, Sema7a, Adgre5, Tlr3, Trim44,
Zbtb32, Gpnmb, Smim45, Efemp2, Dusp1, Adamts4, Xdh, Havcr2, Shh, Klf9, Fmn1, Prg4, Itgb3, Atp6v0d2, Clip3, Ptprn, Enc1, Fgfr1, Phactr2, Cpxm1, Procr, Itgax, Icos, Srxn1, Steap2,
Chst11, Lbp, Tmem106a, Acvrl1, Brinp3, Ifnb1, Ifit2
